LJP007 HCC515 24H-PHA-767491-10
Homo sapiens, Enrichr library LINCS L1000 Chem Pert

Set type: genes differentially expressed after treatment with a drug or compound
Resource: https://clue.io/

Up-regulated or higher (176):
GPNMB PTPRG MAN2B1 GUCY1B1 UQCRQ ARHGEF3 LDOC1 SHANK2 STK39 SCAF4 GNG10 SNX10 ASPN H2BC12L LOX P4HTM CLDN10 GAP43 LAMP1 TUSC3 TM7SF2 ELOB MAFB MN1 GBP1
TPP1 RHOBTB3 ZEB2 AQP1 MAP4K4 SCP2 ADIPOQ CYP2J2 THY1 ATP6V1D HLA-DQA1 IRF9 MYCN RAP2C HSPB8 H1-2 SEL1L3 SMARCA4 IDS CLU PLPPR4 SLC1A3 ASAH1 SORBS1 STAT1
ANGPTL2 ATP6V0B EFNB2 LGALS2 CHERP ECM1 MT1E PDZD2 HLA-DPB1 OLR1 FAP RGS1 PROS1 VEGFA ZNF83 CTSL PRSS8 SCPEP1 TRA2A S100A4 TMED10 CDH6 ADAM12 SLC17A3 ENO2
CYP1B1 ZNF91 UGCG GRIA2 PTPRC NQO1 FGFR4 PCK1 PDZK1 TMSB15A AMFR EFCAB14 FGFR1 CDH1 GUSBP3 PAM CYBB ENPEP PIGT XIST NOX4 FHL1 LAMP2 CTSD DST
TSPAN7 ADH1B RETREG1 SPRED2 NEBL TMEM147 GPX3 CXCL10 ASMTL MXRA7 EGR2 GAD1 SCG2 CXCL13 SPOCK1 CHI3L1 ATP2C1 PHLDA1 CYB5A TIPARP CD86 KCNE4 ADGRF5 ATF3 PRDX2
ATP6V0E2 DNPH1 GPC4 FOS ALDH1A3 POLR2L TWIST1 C1QTNF3 SHC1 CHRDL1 CXCL9 ADGRL4 ARPP19 IFI6 SEZ6L2 TIMP3 UQCRH GATAD1 ZNF136 SULF1 MMP9 SPP1 PDGFD TSPAN6 NTRK3
CCL4 GATM XYLT1 FOSL1 ADIRF AMOTL2 RTN1 COXFA4L2 MEG3 EGFL6 PLXDC1 H2BC12 SFRP4 CPD EGR1 RGS5 FBLN1 TRBC1 RARRES2 GUCY1A1 EDNRA ATP6AP1 FOSB TCF7L2 COL2A1
STC1

Down-regulated or lower (123):
AGPAT5, AKR1B10, AMIGO2, ASF1A, ATF1, ATP1B1, AUTS2, BTG1, C6orf62, CA1, CALML3, CCNB1, CCNB2, CCT4, CCT5, CD24, CDC20, CEACAM1, COL3A1, CSGALNACT1, DDIT4, DEFA5, DIPK1A, DPYSL3, DSP,
DST, EEF1D, EFHD1, EIF5A, ENC1, FCGBP, FERMT1, G3BP1, GABRP, GDI2, GLRX, GPRC5A, HMGB2, HNRNPA2B1, HSPA8, HSPD1, IGHM, IGL, IL1R2, ITGA6, JADE2, JCHAIN, KLF4, KLF5, KRT14,
KRT15, KRT17, KRT5, LTF, LY6D, MAGEA3, MAGEA6, MARCKS, MAT2B, ME2, MRPL12, MRPL18, MSMB, MUC5B, MYB, MZB1, NKX3-1, NPM1, NR1H2, PBK, PCNA, PDCD4, PIP, PLAC8, PMP22,
PNP, POLE2, PSMG1, QKI, REXO2, RGS2, RIN2, RPL37A, S100A2, S100A7, S100A8, SCGB2A2, SEMA3C, SERPINB5, SFN, SLC12A2, SLC38A2, SMC4, SOX4, SPARC, SRPX, SRSF1, STAR, STIP1, SYNCRIP,
TBC1D4, TCF12, TCN1, TCP1, TFRC, TLE4, TMPO, TNIP1, TNPO1, TOP2A, TPM1, TRAPPC3, TRIM29, TSPAN8, TUBB3, TUBB4B, TYMS, UGT2B17, VCAN, VGLL4, XBP1, XPO1, YWHAE
